# LJP005 MDAMB231 24H-neratinib-0.37

Organism: Homo sapiens
Source: Enrichr library LINCS L1000 Chem Pert
Set type: genes differentially expressed after treatment with a drug or compound
Resource: https://clue.io/

Up-regulated or higher (36):
- TUBB2A (tubulin beta 2A class IIa)
- SHMT2 (serine hydroxymethyltransferase 2)
- SLC7A11 (solute carrier family 7 member 11)
- SCGB1D2 (secretoglobin family 1D member 2)
- SLC7A1 (solute carrier family 7 member 1)
- ASNS (asparagine synthetase (glutamine-hydrolyzing))
- SCGB2A2 (secretoglobin family 2A member 2)
- YARS1 (tyrosyl-tRNA synthetase 1)
- GALNT6 (polypeptide N-acetylgalactosaminyltransferase 6)
- SEL1L3 (SEL1L family member 3)
- CHAC1 (ChaC glutathione specific gamma-glutamylcyclotransferase 1)
- NQO1 (NAD(P)H quinone dehydrogenase 1)
- MFAP5 (microfibril associated protein 5)
- SLC1A5 (solute carrier family 1 member 5)
- FDFT1 (farnesyl-diphosphate farnesyltransferase 1)
- PSAT1 (phosphoserine aminotransferase 1)
- ACOX2 (acyl-CoA oxidase 2)
- IFITM1 (interferon induced transmembrane protein 1)
- ASS1 (argininosuccinate synthase 1)
- AARS1 (alanyl-tRNA synthetase 1)
- CTH (cystathionine gamma-lyase)
- WARS1 (tryptophanyl-tRNA synthetase 1)
- MTHFD2 (methylenetetrahydrofolate dehydrogenase (NADP+ dependent) 2, methenyltetrahydrofolate cyclohydrolase)
- KLF2 (KLF transcription factor 2)
- SLC7A5 (solute carrier family 7 member 5)
- GARS1 (glycyl-tRNA synthetase 1)
- RHOB (ras homolog family member B)
- S100A14 (S100 calcium binding protein A14)
- NUPR1 (nuclear protein 1, transcriptional regulator)
- CBS (cystathionine beta-synthase)
- SORL1 (sortilin related receptor 1)
- DDX42 (DEAD-box helicase 42)
- S100P (S100 calcium binding protein P)
- SCD (stearoyl-CoA desaturase)
- PHGDH (phosphoglycerate dehydrogenase)
- ANXA1 (annexin A1)

Down-regulated or lower (14):
FZD7, GJA1, HOXA5, IGFBP4, IGSF3, KRT10, LAMB1, LRRC17, NCAPD2, PCNA, SCD5, SMAD3, TOP2A, ZNF185
